Organism: Homo sapiens
Source: Harmonizome dataset Carcinogenome Chemical Perturbation Carcinogenicity Signatures
Set type: small molecule perturbation
Association: gene-small molecule perturbation associations by differential expression of gene following small molecule perturbation
Measurement: gene expression by L1000 assay

Increased expression (49):
- C2CD2 (C2 calcium dependent domain containing 2)
- ADRB2 (adrenoceptor beta 2)
- LCN2 (lipocalin 2)
- E2F2 (E2F transcription factor 2)
- HLA-DMA (major histocompatibility complex, class II, DM alpha)
- MAMLD1 (mastermind like domain containing 1)
- IKBKE (inhibitor of nuclear factor kappa B kinase subunit epsilon)
- PPARG (peroxisome proliferator activated receptor gamma)
- MAP7 (microtubule associated protein 7)
- NOTCH1 (notch receptor 1)
- DYNLT3 (dynein light chain Tctex-type 3)
- RPP38 (ribonuclease P/MRP subunit p38)
- SFTPB (surfactant protein B)
- ATP11B (ATPase phospholipid transporting 11B (putative))
- PLSCR3 (phospholipid scramblase 3)
- NFATC4 (nuclear factor of activated T cells 4)
- ABCC5 (ATP binding cassette subfamily C member 5)
- JADE2 (jade family PHD finger 2)
- NOSIP (nitric oxide synthase interacting protein)
- RELB (RELB proto-oncogene, NF-kB subunit)
- KIF20A (kinesin family member 20A)
- AMDHD2 (amidohydrolase domain containing 2)
- ICAM1 (intercellular adhesion molecule 1)
- PRR15L (proline rich 15 like)
- CRTAP (cartilage associated protein)
- PAF1 (PAF1 component of Paf1/RNA polymerase II complex)
- EGF (epidermal growth factor)
- COL9A2 (collagen type IX alpha 2 chain)
- FIBP (FGF1 intracellular binding protein)
- EPHA3 (EPH receptor A3)
- KIF18B (kinesin family member 18B)
- DIPK1A (divergent protein kinase domain 1A)
- CCDC92 (coiled-coil domain containing 92)
- TPD52L2 (TPD52 like 2)
- SKIC8 (SKI8 subunit of superkiller complex)
- PACSIN3 (protein kinase C and casein kinase substrate in neurons 3)
- MYBL2 (MYB proto-oncogene like 2)
- MCTP2 (multiple C2 and transmembrane domain containing 2)
- P4HTM (prolyl 4-hydroxylase, transmembrane)
- CCN6 (cellular communication network factor 6)
- USP14 (ubiquitin specific peptidase 14)
- MYO19 (myosin XIX)
- PNKP (polynucleotide kinase 3'-phosphatase)
- CEP192 (centrosomal protein 192)
- MOK (MOK protein kinase)
- SYNGR3 (synaptogyrin 3)
- LAG3 (lymphocyte activating 3)
- SIRT3 (sirtuin 3)
- ADAM20 (ADAM metallopeptidase domain 20)

Decreased expression (31):
- LDHD (lactate dehydrogenase D)
- SLC7A5 (solute carrier family 7 member 5)
- ADI1 (acireductone dioxygenase 1)
- MRPS2 (mitochondrial ribosomal protein S2)
- TLR4 (toll like receptor 4)
- CDC25B (cell division cycle 25B)
- ZNF586 (zinc finger protein 586)
- OXA1L (OXA1L mitochondrial inner membrane insertase)
- UGDH (UDP-glucose 6-dehydrogenase)
- ST6GALNAC2 (ST6 N-acetylgalactosaminide alpha-2,6-sialyltransferase 2)
- DHRS7 (dehydrogenase/reductase 7)
- C2CD5 (C2 calcium dependent domain containing 5)
- TP53BP2 (tumor protein p53 binding protein 2)
- NRIP1 (nuclear receptor interacting protein 1)
- PPP2R3C (protein phosphatase 2 regulatory subunit B''gamma)
- GNAS (GNAS complex locus)
- TLE1 (TLE family member 1, transcriptional corepressor)
- SLC35F2 (solute carrier family 35 member F2)
- EIF5 (eukaryotic translation initiation factor 5)
- FAIM (Fas apoptotic inhibitory molecule)
- HOXA5 (homeobox A5)
- CHFR (checkpoint with forkhead and ring finger domains)
- USP3 (ubiquitin specific peptidase 3)
- SDCBP (syndecan binding protein)
- MAPK13 (mitogen-activated protein kinase 13)
- RBM15 (RNA binding motif protein 15)
- UBA3 (ubiquitin like modifier activating enzyme 3)
- YTHDF1 (YTH N6-methyladenosine RNA binding protein F1)
- SULT4A1 (sulfotransferase family 4A member 1)
- RDH14 (retinol dehydrogenase 14)
- UBE3C (ubiquitin protein ligase E3C)

Gene list: CRCGN009_HEPG2_24H:C11
nitrobenzene 2.57 um perturbation at 24 h in HEPG2 (Carcinogenome)
